Organism: Homo sapiens
Source: Enrichr library LINCS L1000 Chem Pert
Set type: genes differentially expressed after treatment with a drug or compound
Resource: https://clue.io/

Up-regulated or higher (179):
ABLIM1, ACKR3, ADD3, ADIRF, AHNAK2, ALDH6A1, ANXA4, ANXA9, AOPEP, AQP1, ARL6IP5, ASS1, ATF3, ATP1A2, ATP1B1, BCAS1, BEX1, BST2, BTBD3, C1R, C1RL, C1S, C3, CAPN1, CAPN3,
CCN3, CCND2, CD200, CD74, CES2, CFB, CITED2, COL11A1, COL18A1, CRABP2, CRYAB, CTSA, CYFIP2, DCN, DDR1, DECR1, DNAJB2, EFNA1, EIF1AY, EPHA3, EPHX1, ERBB2, FAM8A1, FEZ1, FOLR1,
FRZB, FXYD3, GAS1, GBP2, GJA1, GPC4, GPM6B, GPNMB, GSN, H1-2, H2AC6, H2BC5, HBP1, HCFC1R1, HLA-DPA1, HLA-DRA, HLA-DRB1, HLA-E, HMGCR, HOOK2, IFI6, IFITM1, IFITM2, IRF9, ITM2B,
ITM2C, JUN, LAMP2, LIMK2, LMBRD1, LOX, MAF, MAGED2, MAN2A1, MAOA, MATN2, MEF2C, METRN, MFAP3L, MINDY1, MTSS1, MUC1, MVP, MXI1, MXRA5, MYLK, NCAM1, NEFL, NFIL3, NFKBIA,
NUPR1, OBSL1, ORAI3, OSBPL9, PBXIP1, PDCD4, PDGFD, PDLIM1, PDZRN3, PGAP3, PIK3R1, PIR, PLAAT4, PLEKHB1, PLP1, PLPP1, PPIC, PRUNE2, PTN, PYCARD, RAB9A, RABAC1, RARRES2, RBP1, RETREG1,
RGS1, RPL31, RPS27L, SAT1, SCGB1D2, SCNN1A, SCPEP1, SCRG1, SCUBE2, SELENBP1, SELENOP, SEMA6A, SERF2, SERPINF1, SFRP4, SH3BGRL, SLC35E2B, SLC35E3, SLC6A8, SMARCD3, SORBS1, SOX2, SOX4, SPATA20, SPON2,
SPP1, SQOR, SSPN, ST6GAL1, ST6GALNAC2, STON1, SULF1, SULT1A1, TFAP2A, TM7SF2, TMEM59, TMT1A, TNFSF10, TNNT1, TNS3, TPD52L1, TPP1, TRIM2, TRIM22, TSPAN31, TTC39A, TUBB2B, TXNIP, TYROBP, VAMP1,
VAV3, VCAN, WIPI1, YPEL5

Down-regulated or lower (165):
TRIP13, TNFRSF12A, DBF4, RRM2, FEN1, DUSP6, ACTN1, MTHFD2, HBEGF, EPHA2, MYBL1, EXO1, MCM10, PBK, NCAPG, MYBL2, PMAIP1, SRSF3, MELK, SMAGP, NOP16, TMEM158, MKI67, BRCA1, NT5E,
DUSP4, KIF18B, STC1, TCL1A, HMGA1, GTPBP4, TFPI2, CCND1, AGTR1, PHLDA1, SFN, SHCBP1, UBE2C, RAD51, KRT7, ATAD2, ITGB5, SFRP1, TUBB4B, CDCA3, PGC, TOP2A, MMP1, CCNA2, ANP32E,
AMD1, HSPH1, LIF, ENC1, ETV1, PAICS, CD24, GTSE1, COL4A1, PPARG, GINS2, CDC25A, SMC4, PLAUR, SPRY4, RACGAP1, GAL, DUSP5, TLR4, ASPM, HMGA2, KIF15, HMGB2, LIG1, VRK1,
CXCL1, FOSL1, NETO2, TMPO, ZWINT, SRM, SRSF7, MCM3, MCM4, CENPA, IGHM, MAFF, CKS1B, TM4SF1, LMNB2, CENPF, CDC25B, PHLDA2, NEIL3, KRT18, UBE2S, DKK1, ETV4, CCT5, MALL,
SPRY2, STX1A, GPRC5A, HSPA1A, LMNB1, UPP1, CENPE, HSP90AA1, RCC1, MGLL, TACC3, ASF1B, COL4A2, CDK1, EFHD2, IGFBP3, DNAJA1, KIF11, DLGAP5, BIRC5, CCNF, PFKP, IER3, EIF4EBP1, FABP5,
RANBP1, IL13RA2, CDC20, H2AZ1, HJURP, CDCA4, CHORDC1, TRBC1, BOP1, CDC45, RFC2, ANXA3, DCBLD2, DTL, KIF14, ODC1, PNP, PLK1, AURKB, ESPL1, PARP2, TGM2, TXN, CDC6, YKT6,
ENO1, SYNCRIP, TSPAN8, MCM7, TPX2, CEMIP2, AURKA, MAD2L1, CSE1L, SLC20A1, SPTAN1, FOXM1, CEP55, TACSTD2, HSPA8

Set: LJP005 A375 24H-PD-184352-1.11
